Organism: Rattus norvegicus
Source: Enrichr library DrugMatrix
Set type: genes differentially expressed in rat or human cells and tissues after a compound
Resource: https://ntp.niehs.nih.gov/drugmatrix/

Up-regulated or higher (317):
Sdf2l1, Kansl1l, Kcnn4, Srsf5, Aif1, Hspa8, Ppp1ca, Daam1, LOC366772, Mrps16, Msrb1, Dmac1, Eif2s1, Pnrc2, Isca2, Myh9, Idh3g, C1qa, Taldo1, Prph, Ddx1, Eif3g, Tpm4, Kifc1, Capg,
Cc2d1b, Fermt3, RT1-DMa, Nkg7, Degs1, Limd2, Swi5, Cdc42, Gda, Srm, Kmt2b, Rab11b, Lrg1, Ubqln4, Pecr, Lsp1, Inpp5f, Akr1a1, Pgghg, Slc25a3, Lrrfip2, Abcb6, Tmpo, Ppp6c, Sae1,
Tln1, Smad5, Gstp1, Hmox1, Gipc1, Rexo2, Trir, Rpl29, Pgk1, Pilrb2l2, Lbr, Bsg, Hipk1, C1qb, Orm1, Ppp2r1b, Clic2, RT1-Da, Psmc4, Tfdp1, Rhog, Csrp1, Lat, Slc6a18, Psmb7,
RGD1563521, Rpp30, Polr2i, F5, Coro1b, Cox5a, Cops9, Cotl1, Hcfc1r1, Pycard, Rnf114, Unc119, Samm50, Apobec1, Pcna, Dhrs1, Dnase1l3, Hp, Map2k5, Septin2, Brd2, Nlgn2, Ndufs7, Acap3, Apeh,
Nup37, Srgn, Glmp, Arf5, Dek, Ubl4a, Isyna1, Gadd45a, Acta2, Grn, Ly86, Usp5, Vcam1, Bach1, Nedd8, Gtf3c1, Cybc1, Coa5, Gar1, Pklr, Rpl12, Babam2, Hal, Ctdsp1, Arap1,
Myo1g, Ppa1, Ctsd, ARD1, Odc1, Mbd3, Alox15, Eif4a1, Nap1l4, Mag, Glod5, Ctss, Npm1, Prkag1, Map4k2, Psmd3, Eif4e2, Bri3, Fcna, Psme1, Psma1, Cyb5a, Tgfbr1, Rnpep, Erp29,
Rabl6, Polr2c, Nedd4, Tmem222, Guk1, Bacc1, Lyz2, Arhgdib, Sdhb, Tmem176a, Pole4, Itm2c, Tpsb2, Git2, Stmp1, Prg2, Puf60, Slpi, S100a4, Cnpy3, Sars1, Emc6, Rapsn, Mrpl17, Gypc,
Mxd3, RGD1561181, Naxe, Rgs19, Iah1, Vim, Kansl2, Aph1a, Ibsp, Ucp2, Ncln, Pglyrp1, Tmem14c, Tbc1d2b, Hemgn, Cd302, Prf1, Tle5, Atp5f1d, Pcyt1a, Uso1, Pgls, Irf5, Shisa5, Gtf2b,
Creg1, Lcn2, Slc7a7, Lrp1, Slc48a1, Banf1, Rgr, Lcp1, Sert1, Selenop, Psmb3, Sft2d1, Alad, Psmd13, Hmgb2, Ndufb8, Bloc1s2, Mmp9, Hopx, Ramp1, Srd5a3, Spc24, Ctsz, Mgat3, Copz1,
Atp5mc2, Psmb10, Alox5ap, Tyrobp, Atp1b3, Sparc, Fxyd2, Id3, Serp1, Vps29, Phospho1, Ncaph2, Tmem223, Nudt21, Gpx3, Fcnb, Src, Ppp3ca, Usp3, Sec22b, Tnpo3, Papss1, Hnrnpa1, Manbal, Isca1,
Sgta, Rps15, Ypel3, Mrps24, Atp6v1c1, Cmtm7, Psmd11, Lamp1, Tor1a, Trim28, Ywhag, Cenpt, Cxcl12, Cndp1, Kntc1, Septin5, S100b, Dctpp1, Hck, Rpl10, Tmbim6, Rbck1, Pttg1ip, Atp5pb, P4hb,
Anapc15, C1qc, Lamtor1, Kmt5c, Rnh1, Cd63, Cabin1, Eif4ebp1, Rpl10a, Ldha, Kcna2, Ppp1cc, Ostf1, Pgap2, Pnp, Fbxw11, Pmvk, Rasa3, Pabir1, Ptpn7, Lgals3bp, Psmg1, Gss, Ppp1r18, Pcsk6,
Npc2, C5ar1, Atp6v1h, Flna, Dusp2, Hspa5, Acp5, Dohh, Khk, Smco4, Rheb, Apoe, Plac8, Ccr5, LOC100912041, Prpsap2, Mrps5

Down-regulated or lower (283):
Commd8, LOC120102456, Cltc, Dhx38, Ptcd3, Stmn1, Lyl1, Zc3h15-ps3, Fem1b, Sdcbp, Stard7, Hmgb1, Ptpn11, Hnrnpm, Nek9, Furin, Rsad2, Trim27, Ccni, Tfrc, Rrm1, Tacc3, Tagln2, Blk, Uqcrh,
Fam117a, Ywhah, Churc1, Ybx3, Racgap1, Mrps35, Cfl1, Atp6ap2, Fundc1, Ndufa5, Dnajc8, Arrb2, Rpl6, Park7, Pacc1, Gmfg, Tubb4b, Hp1bp3, Stt3b, Rps11, Cr1l, Wbp2, Alas2, Tpt1, Sub1,
Tspan3, Chchd3, Ptpn6, Prdx2, Marchf6, Slc40a1, Trappc13, Cxxc5, Lig4, Cggbp1, Cpeb4, Rps20, Selenoh, Arl5c, Mthfd2, Mgst1, Memo1, Dync1i2, Tmcc2, HIAT1, Tmod3, Rbm39, Ap1s2, Macroh2a1, Spop,
Mki67, Ca2, Tomm22, Akap17a, Atg12, Msl1, Bcap31, Fcmr, Ube2b, Arl2bp, Akt1, Cert1, Psme4, Mmp14, Smap2, Atp2b1, Pan3, Thada, Prpf39, Snrpb, Bud31, Eif3h, Afg3l2, Gclm, Cib1,
Gripap1, Rps3a, Cdkn2c, Tardbp, Hspe1, Phb2, Morc3, Wdr1, Rere, Dusp7, Kmt2c, Rpl23, Ndel1, Snx3, Top1, Zfand6, Cdc50a, Sfpq, Topbp1, Ccl6, Luc7l2, Pnrc1, Ndufa3, Fbxo11, Bcas2,
Ankrd13c, Syvn1, B3GNT1, Auh, LOC685548, Sf3b2, Phf2, Rsrc2, Mphosph8, Cdv3l1, Txn1, Ran, Cd37, Cks2, Rnpc3, Rbis, Arhgap11a, Clk3, Mknk1, Cnot10, Usp33, Rpp14, Tmod1, Acyp1, Eif5,
RGD1564906, Zfp36l1, St3gal6, Psmd2, Arf4, Selenof, Dync1li2, Nup93, Cdr2, Tcp1, Brd7, Tuba1b, Emb, Son, Rpl32, Hmgn1, Ddx54, Rassf5, Cdk1, Cops4, Gpbp1, Jchain, Rbm17, Mxd4, Prr13,
Serbp1, Mier1, Xpo1, Mrpl21, Ubl3, Carhsp1, Snrpel1, Cnp, Lsm5, Glcci1, LOC690109, Haus4, Ube2j2, Pcbp1, Tsc22d4, Rbm10, Stk38, Zfp36l2, Kdelr2, Cdca4, Xpo7, Chmp5, Snw1, Urod, Bzw2,
Uba2, Itpa, Pts, Rbm25, Txnip, Rpia, Rps17, Atosb, Nup107, Ppp1cb, Rps8, Rfc1, Cd2bp2, Bst1, Dennd5a, Hmgn3, Cd53, Stradb, Hnrnpk, Cs, Atp5mc3, Nup210, Calm2, Tada1, Bpgm,
Anxa1, Snrnp27, Arl8b, Rbbp7, Rbbp6, Lypla2, Tmed9, Lsm14a, Snx5, Diaph1, Skap2, Bnip3l, Tcp11l2, Gpcpd1, Cic, Kel, Popdc2, Atp5f1a, Vdac3, Eif4e, Glul, Dnajc9, Calm3, Snx2, Ncapd2,
Mta2, Msl2, Hmbs, Nedd4l, Ypel4, Anp32e, Cnppd1, Ankrd10, Ccna2, Clta, Mkrn1, Notch2, Uhrf2, Cd74, Pip5k1b, Slc30a9, Rbm8a, Rpsa, Srsf11, Ssr2, Nfe2, Vdac2, Trappc2, Rnf10, Cdk11bl1,
Ip6k1, Usp14, Zfc3h1, Eri1, Rps6, Fmnl3, Tbce, Btg2

Set: Procarbazine-27 mg/kg in Water-Rat-Bone marrow-3d
